Prostaglandin
Homo sapiens, Enrichr library LINCS L1000 Chem Pert Consensus Sigs

Set type: genes differentially expressed after treatment with a drug or compound
Resource: https://maayanlab.cloud/sigcom-lincs/#/Download

Up-regulated or higher (247):
HOMER2 RORA CALML5 COL6A2 TCF4 NGRN RRS1 CBR3 IGLL1 ENPEP NRP1 KPNA3 NPY1R TBC1D4 STRN3 TUBG1 UCHL1 GLRX ABCB6 HBD FXYD5 MAFB PRKAR2B PITX1 CIAPIN1
PNP HSPA1A PLOD2 ENAH YES1 APOB G6PD VCL HSPA12A TPM4 TPBG GAL RRM2 NLK SFRP1 RAP2B REXO2 SLC2A3 AKR1C2 UQCRFS1 MSRB1 ARPC5L SLC20A1 LAMC1 HSPA8
NPL FGB RHOBTB3 SPTSSA CLC CHORDC1 PIGB LYZ ENG TGFB1 PSME4 HOPX MAGEA3 TGFBI CLPX PDLIM5 FABP5 FAP PPP2R3C PPBP WT1 ABCC2 MAP2K1 DNAJA3 UGDH
CD44 BAG3 PALMD DNAJA1 ECM1 AKR1C3 RGS4 SERPINA1 SQLE ZFP36L1 HBB DNM1L MMP11 SERINC5 TKT LEF1 ERGIC2 GRB14 TUBB2A ALDH3A1 HSPH1 PGD LRRC31 S100A12 IRAK1
C1S GGH CDS1 GSTA1 PFKP APOA2 EML1 LRRC17 EML3 KRT6A RAB5IF TFB2M GCLM BAZ1A PDZRN3 MINPP1 AKR1C1 EMC3 NUP153 S100P LRIG1 WNT5A NID1 HPRT1 TRIM16
CD58 CTSB ANPEP AQP3 S100A8 GSR PI3 SLC7A5 PFN2 HSP90AA1 STEAP3 SLC2A1 CRISP3 MALL GSPT1 CDC20 IGFBP2 LAT2 IGHMBP2 SCGB2A1 CHI3L1 QPCT GALNT2 COL5A2 ALDH1A1
ABCC4 ZMPSTE24 C1R DPAGT1 FGG ATP1B3 GNA15 AKR1B10 HSPA6 CD164 MAGEA6 SLC16A1 CDC25A GINS1 CILP COL6A3 STX1A LAPTM4B NPY LTF PACSIN3 SMC1A GCLC POLE2 HDDC2
PCOLCE2 TMEM158 COL4A5 RANBP1 IDH1 DDX21 NELL2 ODC1 S100A9 SERPINE2 CHAC1 TYRO3 STEAP1 SERPINB3 PRDX1 MLLT11 RDH11 PLXNC1 KIF2A NOP2 FCGR3B CAPRIN2 FCN1 NQO1 GULP1
GCH1 SERPINH1 SLC11A2 USP7 SLC38A6 AADAC TMEM147 ELOVL6 TUBA4A EPHX1 GLRX2 HOXB2 SELENOT PIR IDE TXNRD1 FGL2 PDIA6 MANSC1 PTDSS1 CD163 S100A7 HMOX1 ME1 SLC7A11
BID HK2 NRN1 FADS2 PERP CEACAM5 PLBD1 ABCB1 ID1 AFP SVIL MUC16 MPZL2 DIMT1 PDGFRA PSMD6 CD14 ELP5 GNAS FCER1A LYN GPI

Down-regulated or lower (244):
TXNIP, ARMCX2, CCL20, CHMP4A, GAS6, ZC2HC1A, CXCL13, INSM1, PDCD4, LSM5, APOLD1, LAMC2, LEFTY1, TNIP1, CXCL14, PER1, ACSF2, ARHGAP29, IRF7, MMP7, CGA, ANOS1, LPCAT1, AGTPBP1, DEPTOR,
PALLD, TSC22D1, RHOB, NTRK2, TNFRSF10B, HDAC9, GPRC5B, SLC12A7, FXYD2, MAMLD1, SPP1, OLFM4, ANXA6, SLC38A1, ANXA3, RPL36, JAM2, DACH1, LGALS1, EFNA1, NDUFB7, PKP4, FAM107A, IER3, HDAC6,
GATA6, DDB2, ACKR1, SAT1, ENTPD1, TSC22D3, KRT18, ITGB4, BEX1, IGFBP3, CRYAB, IFT20, ATOX1, NEBL, CNPY3, IFT122, KLF6, TAGLN2, DDT, CLU, SELE, SCGB1A1, CCNG2, PSMD9, PCSK1N,
EFHD1, ISYNA1, ATF3, CFD, ACKR3, TM4SF4, PAN2, COL11A1, TENT5A, DSP, MYRF, RARRES2, PEX2, SLC39A6, SESN1, IL1A, HEY1, NDUFB5, FAHD2A, HS1BP3, SELP, NEDD9, DAP, SULF1, TGFB2,
SULT1C2, GPX4, TXNDC9, PXDC1, DUSP5, EYA1, CA4, ZNF277, ZIC1, CAMK2N1, PTGER4, PEG10, CLEC3B, CHRDL1, CXCL2, RAB11FIP1, IKZF1, SOX9, CIRBP, BIRC3, SLC17A9, CXADR, ERBB4, MXRA5, WWC1,
HNMT, LRRC32, ASCL1, IMPACT, KRT8, CXCL5, SRC, MGST3, HERPUD1, CDK6, CCN1, ZBED2, COMP, RPL35A, PIP, THBD, PARP8, TLR4, CAMKK2, CDK5RAP3, CX3CL1, KRT19, ISG15, AMOTL2, MAOB,
LGALS4, OLIG2, AKR7A2, ARMCX1, CCND2, PLGRKT, KCNJ16, ITGB3BP, ABHD11, ST6GALNAC2, POLD4, GOLPH3L, RPA3, ASS1, PRKACB, ENPP2, HERC5, CUTA, AKR7A3, SLIT1, GADD45B, KIF14, PIN4, IFT74, PDLIM1,
VAMP8, ELMO1, GSTM3, SOX4, DYNLRB1, AIM2, PXMP2, ECI1, ARL14, ALDH7A1, PDK4, ICAM1, SDC4, SERF2, JAG1, SYF2, FEZ1, INHBB, ZHX2, DYRK4, P4HTM, VPS28, NUPR1, CKB, MT1E,
DEFB1, AAMDC, ERBB3, SLCO2A1, TCTN1, TMEM100, ELF3, F8, IFIT1, GFAP, CYBA, NNAT, PEBP1, IFITM1, GRAMD2B, TKTL1, GPR183, TNFSF10, BHLHE41, UVRAG, NPDC1, TFF1, PTGDS, GAA, BRD8,
CLDN5, CDK2AP2, ADIRF, CTSH, NUP85, MCTP1, SMAD3, PPFIBP2, ENOPH1, TST, AQP1, ICA1, PILRB, PNRC1, TOB1, SPINK1, KRT7, KLF9, CCDC90B
